Organism: Homo sapiens
Source: Harmonizome dataset NIBR DRUG-seq U2OS MoA Box Gene Expression Profiles
Set type: drug perturbation
Association: gene-drug perturbation associations by differential expression of gene following drug perturbation
Measurement: gene expression by RNA-seq

Increased expression (12):
- MYL6 (myosin light chain 6)
- SERTAD1 (SERTA domain containing 1)
- FAU (FAU ubiquitin like and ribosomal protein S30 fusion)
- SCNN1A (sodium channel epithelial 1 subunit alpha)
- THOC6 (THO complex subunit 6)
- PYY (peptide YY)
- RPS9 (ribosomal protein S9)
- RPL18A (ribosomal protein L18a)
- LGALS1 (galectin 1)
- SELENOW (selenoprotein W)
- URGCP-MRPS24 (URGCP-MRPS24 readthrough)
- NDUFA11 (NADH:ubiquinone oxidoreductase subunit A11)

Decreased expression (12):
MAP4K4, EIF1AD, ALKBH6, OSGEP, GRN, XRN2, RTN4RL2, HMGB1, PPP1CA, PPP6C, ENTR1, ZNF185

Gene list: BA-56-QV45_0.01uM
Dose=0.01uM, Dorsomorphin, AMPK Inhibitor targeting PRKAA1 (Novartis, 11524144)
Link: https://pubchem.ncbi.nlm.nih.gov/compound/11524144
